Organism: Homo sapiens
Source: Enrichr library RNAseq Automatic GEO Signatures Human
Set type: genes differentially expressed between conditions of a GEO RNA-seq study

Up-regulated or higher (250):
AC004386.4, ADH6, ADIRF, AGA, AHCYL1, ALDH3A2, ALDH9A1, ALG1L6P, AMELX, ANKRD1, ARF4P2, ARL1, ASB15, ATP6V1A, ATP6V1G1, ATP8B5P, B2M, BCAS2P2, BCL2A1, BTG2, C1R, C4A, C4B, C4B_2, CALR,
CCL2, CCR1, CCR8, CD163, CD44, CD63, CD74, CDC42SE1, CEACAM21, CEMIP, CES1, CETN2, CFAP90, CIMIP2A, CKAP4, CPNE3, CPXM1, CREG1, CTD-2192J16.20, CTD-2299E8.1, CTSO, CTSZ, CYB561, CYBB, CYP1B1,
DHRS4L1, DLK1, DNAAF19, ECEL1, EEF1A1P31, EMG1, EPHA2, EPPK1, ERP29, ESRRB, F3, FABP5, FAM120A, FAM187A, FBP1, FGF8, FOXD2, FPGT-TNNI3K, FTH1P1, FUOM, GADD45A, GADD45B, GASK1A, GBP1, GBP2,
GIPC2, GJD2, GPNMB, GPR88, GRIN3B, H2AC19, H4C15, HBB, HEPHL1, HES1, HLA-A, HLA-B, HLA-DRB3, HLA-E, HMGB3P17, HMGN1P14, HNRNPA1P37, HNRNPA1P40, HOXA5, HOXC6, HPGD, HSDL2, HSPD1P9, HTATSF1P1, ID1,
IDSP1, IFITM3, IGFBP5, IL19, IQGAP3, JAGN1, JUNB, KATNBL1P2, KDELR2, KLHL2P1, KLHL30, KLK8, LDHD, LGALS3, LIMK2, LMO2, LRRC74A, LSR, LYPD4, LYVE1, MARCO, MGAT2, MIX23, MIXL1, MKI67,
MMP24, MMUT, MS4A4A, MS4A8, MTCYBP18, MTND4P29, MUC1, MYOG, NAGA, NAMPT, NDUFS6, NHSL1, NKG7, NKX3-1, NOG, OR1J1, OR51I1, OR7E12P, OSMR, PAPSS2, PAX5, PDIA3, PDPN, PDZK1IP1, PITX1,
PLSCR1, PLTP, PMS2P9, POMC, PTN, PTP4A3, RAB34, RALB, RBM3, RDH10, RGS1, RNASEK-C17orf49, RNF122, RP1-164F3.8, RP11-179A10.2, RP11-259G18.1, RP11-290O12.1, RP11-324H7.1, RP11-448G4.2, RP11-480O10.2, RP11-51F16.8, RP11-550I24.3, RP11-557J10.3, RP11-628J14.1, RP11-641D5.1,
RP5-928E24.4, RPL10, RPL17, RPL17-C18orf32, RPL18A, RPL29P7, RPL41, RPS12, RPS14, RPS19, RPS3A, RPS4X, RPS4Y1, S100A11, S100A16, S100A9, SDC2, SECTM1, SELENOF, SERPINA3, SERPING1, SH2D7, SHH, SHISA2, SIX3,
SLC16A13, SLC17A8, SLC23A2, SLC25A5P1, SLC25A6, SLC2A4, SLC38A3, SLC4A4, SLC60A2P1, SLCO1B7, SLCO2A1, SMIM30, SOD3, SPARC, SPATA4, SRGN, SSC4D, STAB1, STOM, TDRP, TEX38, TGFB2, TIMM17A, TIMP1, TIMP3,
TM9SF3, TMEM234, TMEM238, TMEM35B, TMEM88, TMOD1, TNFRSF10C, TNFRSF11B, TOP2A, TSPAN3, TUBB, TUFM, TWIST2, TXNRD1, UBXN11, UGT2B11, USF1, VAMP8, VCAM1, VMP1, VTI1BP4, WASH4P, WDR77, YEATS4, ZFP36

Down-regulated or lower (250):
RASSF2, DLC1, RP11-274B21.2, RBPJP7, AC005363.9, RSL24D1P9, RPS14P8, MAP7D2, LRTM3, TMCC2, MTATP6P1, CLMN, MAP3K9, GLTP, MT-ND1, EPN2, PCSK5, ZNF281, ANKRD18A, CERCAM, SPINK9, ITGA2, SH3GL1P1, PDCL2, P2RX7,
ADGRF1, ANKRD26P3, RNF157, RP11-115M14.1, PRORY, CTD-2015H6.2, LILRB4, BOD1L2, GPSM2, CAPN3, AL592183.1, NUP210L, RFTN2, CTD-2517O10.5, DPYSL5, CCDC144CP, STIP1, RP11-597D13.7, TBX6, RP11-810K23.10, MT-ND3, RP11-77K12.1, RP11-10O17.1, ST13P16, KRT18P37,
MT-ND4L, EIF4A1P5, VEGFC, EFHD1, CTD-2666L21.3, MT-ND4, NOMO3, FAM110D, ANKRD11, NF1P9, ACTG1P18, MYPOP, AP004289.1, C11orf98P1, DNAJB1, AC009060.1, DAAM2, SPHAR, GSTO3P, FTLP6, RP3-406A7.5, FRMD4B, ADARB2, SERPINE3, RP11-756P10.3,
RP11-506K19.1, EFCAB3, CRIP1, ASPA, RP11-707M1.7, GLIPR1L2, RP11-631M6.2, DIPK2B, BP-2189O9.2, CTD-2302E22.5, SH3TC2, PON3, PHB1P5, PDCD7, PLEKHF1, SRGAP3, MID1IP1, NMUR2, SPHK2, RASL10B, TMC6, MT-CYB, MTRFR, CES5AP1, DOCK10,
PKD1P6, ZRSR2P1, TBC1D17, RMC1, DPPA3P2, KIT, PTGS2, CSRP1, ADIPOR2, ECM1P2, AC019097.7, MLLT10P1, HSP90AA5P, NPIPB6, RP11-635N19.2, MT-ND2, H2BC20P, ZDHHC11B, NDE1, AP001052.1, PRR13P5, MAP3K11, CTB-152G17.5, SNAI1P1, CTB-63M22.1,
CHN2, TMEM63A, CCDC144BP, CTD-2544L4.1, MYADML2, SLC35E4, TP53TG5, OR6E1P, PHLPP1, ACTMAP, HES6, USP32P3, SPRY2, H2AB3, RP11-373N24.2, GPR55, RP11-48B14.1, MKRN3, SRPK3, CLDN9, CTD-2576F9.1, KCNJ11, AC131263.1, HSD17B7, TUBA3E,
ADAMTSL3, SLC25A6P5, MPG, TMEM14EP, RP11-192H23.4, PES1P2, RANGAP1, FO538757.1, ALOX12P1, LDHAP2, BCORL1, RP11-175B9.2, CACYBPP3, MIA, ZHX2, RP1-76C18.1, TRAF2, DOCK9, KNOP1, RP11-764I5.1, MIPEPP1, GYS2, ACOT12, SCN1B, HAUS1P3,
RPL24P8, RP11-216F5.1, PEAK1, C20orf173, COX19, CNKSR1, FAM170B, ICOSLG, UGT8, ZNF877P, NICOL1, JMJD6, RP11-175I6.1, SIRT6, CTD-3006G17.2, PKD1P5, H2BP1, HTRA4, RP11-709P2.1, NOTCH4, CCDC54, HMGN1P15, C17orf67, KLF13, LYPD5,
TFEB, RPL17P50, TEX29, NPAS4, SSX5, LUZP1, NUTM2HP, IGKV1OR2-1, VSTM1, RP11-20I23.1, MT-ATP6, POU3F3, LRRFIP1P1, YPEL2, CHKB-CPT1B, ARMC6, TRIM62, CRYAB, HSPB1, RPL17P25, RP3-408N23.4, PIEZO2, PGM5P2, NCKAP5, CTD-2331H12.5,
MT1XP1, AC068134.10, MGAM, ABCF2P2, CPM, CH507-9B2.5, LRP2, POTEC, RP11-339B21.8, SAMD1, MOCS1, NSRP1P1, TRIM58, MYO18A, FAM222A, ZNF610, CNOT3, KRT18P6, OOEP, DSPP, LGALS1, FA2H, MAP3K4, COX5BP6, CCDC144A

Gene list: Choroid Plexus Types Covid-19 GSE159812 1
Study: GSE159812
